Organism: Homo sapiens
Source: Enrichr library L1000 Kinase and GPCR Perturbations
Set type: genes differentially expressed after knockdown, knockout, mutation or overexpression of the named gene
Resource: https://clue.io/

Up-regulated or higher (300):
RPL12, POU4F2, BTRC, IL19, HOXC5, ZNF287, TAF6L, LRRC61, NPFFR1, ZNF335, BTN2A3P, C2orf42, LOC644450, URB1, AKIRIN2-AS1, RPL29, NYX, ZNF282, PCDH11X, EFCC1, RBM19, IFNA21, MIA2, KCNAB3, RPL5,
NOX3, MBOAT7, HCG9, RFPL3S, DISC1, PRDM16, SMIM2, MTHFD2, MSC, ZNF556, GABRA3, HCFC1, FLRT1, GFRA3, LOC100131510, OR7A10, NDOR1, LOC100129648, EPM2A, SLC66A3, IL3, LLPH, DTNB, CYP2R1, IFNA1,
SAA3P, KIR2DS1, IFNA2, CCR8, WNT11, COX5B, AP3M2, RPL18, GJC2, CYP2U1, CPN2, SEPTIN4, PMCHL1, PKD1L1-AS1, CHRM4, PARP11, TRMT44, IFNW1, ZNF770, MPIG6B, LCMT2, SLC4A5, RMC1, RPL3, RPAIN,
SHBG, GBX1, SLC2A4, CEP295, OR2H1, CD160, RNPS1, RPL14, RPL13A, NEUROD4, CEP250, FAM224A, CHAT, KIR3DS1, TDRKH, HTR1F, NUDT3, MPHOSPH10, FMO6P, RPS6, TNR, FAM204A, NACA, IL22, PRY,
PRKY, NOL10, TIAL1, RPL22, ADARB2, NEUROD6, KCNE2, HIVEP3, KIR3DL1, RWDD1, FTL, ANAPC13, HPS1, ZNF695, UBA52, PRAMEF10, LAIR2, GRIA4, RMND5A, CDH12, TRIM62, OR2J2, HCN4, GABRQ, RING1,
CDADC1, KCNMB3, PRPF18, PDE12, GPR75, OR10C1, PRORP, ORC4, RPL7, EDA, ELK4, FASLG, NBR2, MTF1, CERNA1, OR7A17, SDHB, ANKRD49, IL12RB1, SNRPD1, SRGAP3, PLA2G2E, TRPC2, H3-4, NCBP1,
OR10H2, CEBPG, TBL1Y, DDX51, RPL31, NCR1, TECTA, TMEM144, IHH, SH3BP2, ZNF613, FANCC, UTP14C, A4GNT, PMS2P4, KIR2DL1, TCP10L, ABCF2, LOC100507164, UBE2D4, SNTB1, SIGLEC8, MAPKAPK5-AS1, EIF4A2, ZNF154,
C10orf95, IL25, TRIM13, NPRL3, N4BP1, PPP1R8, GTF3C5, STAMBPL1, TLL1, CNGA1, ZNF142, OR1A2, MPL, NMBR, KIR2DL3, CRYBG2, VRK3, CHRNB3, MPP3, RPL17, TAS2R4, CUL3, SYMPK, WASHC5, RERGL,
DCAF17, JRK, TRPA1, RRH, MFNG, DCLRE1A, HOXB8, RPS7, DHX34, HNRNPA3P1, LCOR, ADCYAP1, GJA9, TAS2R10, FAM13C, ABCC2, CA5A, NOS1, IFT52, GCKR, FN3KRP, TMC7, TAS2R14, NT5M, ZNRF4,
UQCRB, ADRB3, SLCO1A2, KATNA1, LAT2, RPS14, RHD, OR2S2, AIPL1, PTCD3, KIAA0509, PURG, ASMTL-AS1, ZNF814, AMBP, TMEM147, IKZF2, PRMT2IP, ZNF473, PWAR5, MTMR7, MOG, MUTYH, LRCH1, PEX5L,
FAIM2, CBL, OMP, SMNDC1, PLEKHG3, PRDM5, TP53AIP1, SLC41A3, S1PR5, PTMA, L3MBTL1, LILRP2, KLHL35, RPS28, GCNT4, MAPRE2, RPL10A, UTS2, SLC35H1, IFNA10, GCGR, MASP1, HR44, GABRR1, MGAT5,
ZSWIM1, MCMBP, SCAND2P, FUT6, HLA-DRB4, IL12RB2, AAR2, ZNF692, EPB41L5, LOC100507284, ARL2BP, CDH20, PABPC1, TAS2R3, NSD3, BTK, PDCD2, LETM1, HPS6, KCNMB2, IL4, INO80D, H2AX, SPACA1, NOS3

Down-regulated or lower (300):
ABCC9, ABCD2, ACAP1, ACKR5, ADAM18, ADAM3A, ADAMTSL2, ADCY10, ADGRB2, ADGRD2, ALDOA, ALG12, ALX3, AMBN, AMELY, ANKMY1, ANP32CP, AOC4P, APBB1, ARHGAP28, ARHGAP33, ARMC9, ARMCX4, ARPP21, ATF7,
ATP12A, ATPAF2, AZGP1P1, B3GALT1, B9D1, BAIAP2L2, BCL2L13, BCL7B, BCO1, BEAN1, BEST2, BPESC1, BPY2, BTG4, C13ORF41, C3orf36, CABP2, CABYR, CACNA1C, CACNA1S, CACNA2D1, CCDC144A, CCIN, CD40LG, CEP112,
CEP162, CFAP46, CHRD, CLCN1, CMA1, CNDP2, CNKSR2, CNTN6, COL8A1, CRACDL, CRELD2, CROCCP3, CRYGC, CRYGD, CSNK1A1, CYTH3, DCLK2, DIPK2B, DLG4, DLGAP2, DMC1, DNAAF5, DNAJC28, DNALI1, DNM1,
DRC11, DRD4, DSTNP2, DVL2, EDEM1, EFCAB6, ELOA2, EPCIP, ESR2, ESRRB, ETV7, EWSR1, FABP2, FAM106A, FAM135A, FBXL18, FBXO40, FBXW10B, FCGR1A, FCN2, FN3K, FOXE3, FOXL1, FSHB, FUT5,
GABRD, GAD2, GDNF, GH2, GJA8, GLI2, GPR25, GPR32, GPR45, GPR6, GPS2, GRIN1, GTPBP10, H2AC15, H2AC16, H2BC14, H2BC3, H4C13, H4C2, H4C6, HEXA-AS1, HIPK3, HNF1A, HRH3, HTR1A,
HYDIN, ID2B, IGH, IL16, IL17A, INSL5, IQCE, ITGB1, JHY, KCNA2, KCNH1, KCNH6, KCNIP2, KCNJ4, KEL, KIF17, KLHL22, KPNA1, KRT19, KRT33B, KRTAP1-3, KRTAP4-7, LBX1, LDHAL6B, LINC00328,
LINC00474, LINC00652, LINC00837, LOC100127886, LOC100130331, LOC100131298, LOC100287387, LOC100287483, LOC1720, LOC51145, LOC646934, LRRC37BP1, LY6G6E, LYZL6, LZTS1, MAFK, MAGIX, MAML3, MAP2K4, MAP2K5, MAPRE3, MC3R, MCM3AP, MDM2, MEF2A,
MMP20, MORC1, MSH3, MTNR1A, MUS81, MYEF2, MYH15, MYO3A, NEK4, NF1, NFATC4, NPHP1, NPY2R, NR2E3, NSUN7, NTN3, NUDT7, NUMB, OAZ3, OGFR, OR2B2, OR3A1, PAX4, PCDHGC3, PDE1B,
PDHX, PELP1, PFKFB4, PFN1, PGK2, PHF7, PHTF2, PHYHIP, PIK3R2, PIWIL1, PLA2R1, PLCH1, PLPPR2, PNPLA3, POLR2A, POM121L9P, POU1F1, POU6F1, PPARA, PPEF1, PPP2R5E, PRDM9, PRKACG, PRMT8, PRPS1L1,
QPCTL, RAB7A, RABL6, RARS1, RCAN3, RFX3, RGS12, RGS6, RGSL1, RHO, RHOBTB2, RIC3, RIN1, RNF111, RPE, RPGRIP1, RPN1, RPS2P45, RPS3A, RPS6KA6, RREB1, SART1, SCN2B, SCN8A, SEC14L4,
SEC24D, SLC12A4, SLC14A2, SLC25A31, SLC39A1, SLC49A3, SLIT3, SMAD5-AS1, SNTG2, SNX13, SPAM1, SPATA31F2P, SPIN2A, SPTLC3, STUB1, SURF2, TAPT1, TAS2R7, TASOR, TBC1D22A, TBX6, TCL6, TESPA1, TNFRSF11A, TNKS,
TP53I11, TRIM3, TRIM46, TRMT9B, TTC13, TTLL3, TUBGCP5, TXNDC15, TXNRD2, UBE4A, UBTD1, UCP1, VAC14, VEZT, VPS53, ZBTB33, ZC2HC1C, ZIC4, ZNF221, ZNF280D, ZNF471, ZNF550, ZNF646, ZNF747, ZNF749

Gene set: LRRK2 knockdown 96h PC3
